Organism: Homo sapiens
Source: Harmonizome dataset Tahoe Therapeutics Tahoe 100M Perturbation Atlas
Set type: drug perturbation
Association: gene-drug perturbation associations by differential expression of gene following drug perturbation
Measurement: gene expression by RNA-seq

Increased expression (100):
CD44 MAP4K4 CTBP2 IGF2BP2 TTC3 RAD51B GOLGA4 MTSS1 SERPINE1 ZFAND3 RERE GAPDH WNK1 RPLP2 TRIO FAT1 PTPRK KLF5 CDCP1 ZNF638 GNAQ TES RPL13A MAP3K2 HSP90AA1
MYOF GCLC ARHGAP5 IMMP2L CREBBP RASAL2 TNRC6B IGF1R SVIL KCNMA1 TAS2R14 GLIS3 ANKRD17 HSPD1 GLS2 HNRNPU PHF3 ZNF292 TNRC6A SPTBN1 SND1 MED13 PARD3 NFAT5 DEK
SEL1L RPL31 LUC7L3 HDLBP CCNY PRG2 EIF4G3 ANKHD1 PTMA CAPN2 PATJ EPCAM OSBPL3 ANKIB1 PTGES3 PLAUR TEAD1 TCF12 HMGA1 HMGA2 ANKRD12 ATXN1 SETD5 CCT4 ITGA2
LDHA TPT1 RAB18 HP1BP3 NEMF DLG1 MAP4 TAX1BP1 FLNB AKAP9 ZBTB20 RACK1 USP34 SLC38A2 WWC2 DNAJC5 SOS1 PDIA6 METTL15 BPTF EGFR CDK13 RPS23 PLOD2 IGF2

Decreased expression (100):
- LAMA4 (laminin subunit alpha 4)
- ELL2 (elongation factor for RNA polymerase II 2)
- HSP90B1 (heat shock protein 90 beta family member 1)
- PDE10A (phosphodiesterase 10A)
- PITPNC1 (phosphatidylinositol transfer protein cytoplasmic 1)
- ARID2 (AT-rich interaction domain 2)
- FAM13A (family with sequence similarity 13 member A)
- RAB7A (RAB7A, member RAS oncogene family)
- AFF4 (ALF transcription elongation factor 4)
- PDE4D (phosphodiesterase 4D)
- DSCAM (DS cell adhesion molecule)
- USP3 (ubiquitin specific peptidase 3)
- CXCL8 (C-X-C motif chemokine ligand 8)
- CD55 (CD55 molecule (Cromer blood group))
- RPL15 (ribosomal protein L15)
- NKD1 (NKD inhibitor of Wnt signaling pathway 1)
- TXNRD1 (thioredoxin reductase 1)
- MMAB (metabolism of cobalamin associated B)
- BHLHE40 (basic helix-loop-helix family member e40)
- ERO1A (endoplasmic reticulum oxidoreductase 1 alpha)
- EIF1 (eukaryotic translation initiation factor 1)
- AGAP1 (ArfGAP with GTPase domain, ankyrin repeat and PH domain 1)
- MAML3 (mastermind like transcriptional coactivator 3)
- SEC31A (SEC31 homolog A, COPII component)
- NAMPT (nicotinamide phosphoribosyltransferase)
- ITGB1 (integrin subunit beta 1)
- JMJD1C (jumonji domain containing 1C)
- P4HB (prolyl 4-hydroxylase subunit beta)
- SBF2 (SET binding factor 2)
- NALF1 (NALCN channel auxiliary factor 1)
- FN1 (fibronectin 1)
- PDE8A (phosphodiesterase 8A)
- CALU (calumenin)
- KDM6A (lysine demethylase 6A)
- LRP1B (LDL receptor related protein 1B)
- CLTC (clathrin heavy chain)
- RBPJ (recombination signal binding protein for immunoglobulin kappa J region)
- PIBF1 (progesterone immunomodulatory binding factor 1)
- DCBLD2 (discoidin, CUB and LCCL domain containing 2)
- PKM (pyruvate kinase M1/2)
- INHBA (inhibin subunit beta A)
- RUNX1 (RUNX family transcription factor 1)
- RPL11 (ribosomal protein L11)
- AKAP12 (A-kinase anchoring protein 12)
- STC1 (stanniocalcin 1)
- SPAG9 (sperm associated antigen 9)
- RPL12 (ribosomal protein L12)
- RTN4 (reticulon 4)
- HSP90AB1 (heat shock protein 90 alpha family class B member 1)
- PRELID2 (PRELI domain containing 2)
- OGA (O-GlcNAcase)
- RAB6A (RAB6A, member RAS oncogene family)
- EPS8 (EGFR pathway substrate 8, signaling adaptor)
- FTL (ferritin light chain)
- GARS1 (glycyl-tRNA synthetase 1)
- HNRNPA2B1 (heterogeneous nuclear ribonucleoprotein A2/B1)
- EZR (ezrin)
- IFIT2 (interferon induced protein with tetratricopeptide repeats 2)
- TM4SF1 (transmembrane 4 L six family member 1)
- GOLGB1 (golgin B1)
- RBM39 (RNA binding motif protein 39)
- PDLIM5 (PDZ and LIM domain 5)
- RSF1 (remodeling and spacing factor 1)
- PHLDA1 (pleckstrin homology like domain family A member 1)
- GBE1 (1,4-alpha-glucan branching enzyme 1)
- GFPT1 (glutamine--fructose-6-phosphate transaminase 1)
- JARID2 (jumonji and AT-rich interaction domain containing 2)
- RPL35A (ribosomal protein L35a)
- ZCCHC7 (zinc finger CCHC-type containing 7)
- SRRM2 (serine/arginine repetitive matrix 2)
- FNDC3B (fibronectin type III domain containing 3B)
- B2M (beta-2-microglobulin)
- FBXO11 (F-box protein 11)
- SMURF1 (SMAD specific E3 ubiquitin protein ligase 1)
- HLA-B (major histocompatibility complex, class I, B)
- HNRNPC (heterogeneous nuclear ribonucleoprotein C)
- ZSWIM6 (zinc finger SWIM-type containing 6)
- TMSB10 (thymosin beta 10)
- NPEPPS (aminopeptidase puromycin sensitive)
- ERRFI1 (ERBB receptor feedback inhibitor 1)
- SMC5 (structural maintenance of chromosomes 5)
- ANXA2 (annexin A2)
- HUWE1 (HECT, UBA and WWE domain containing E3 ubiquitin protein ligase 1)
- NR3C1 (nuclear receptor subfamily 3 group C member 1)
- ENO1 (enolase 1)
- SLTM (SAFB like transcription modulator)
- GNAS (GNAS complex locus)
- LMAN1 (lectin, mannose binding 1)
- MKLN1 (muskelin 1)
- EXT1 (exostosin glycosyltransferase 1)
- DST (dystonin)
- PGK1 (phosphoglycerate kinase 1)
- RPS12 (ribosomal protein S12)
- FNDC3A (fibronectin type III domain containing 3A)
- ASH1L (ASH1 like histone lysine methyltransferase)
- TJP1 (tight junction protein 1)
- ASCC3 (activating signal cointegrator 1 complex subunit 3)
- TBL1XR1 (TBL1X/Y related 1)
- RB1CC1 (RB1 inducible coiled-coil 1)
- IGFBP3 (insulin like growth factor binding protein 3)

Set: Bentamapimod_NCI-H596
Bentamapimod perturbation in NCI-H596 cell line (Tahoe Therapeutics)
